# Arg2 Grna Scrambled Tregs GSE140031 1

Organism: Homo sapiens
Source: Enrichr library RNAseq Automatic GEO Signatures Human
Set type: genes differentially expressed between conditions of a GEO RNA-seq study

Up-regulated or higher (250):
ABCB5, ABCD1, AC010547.9, AC010970.2, AC068134.10, AC083899.3, AC090498.1, AC244489.1, ACP7, ACTL10, ADAM15, ADAM19, ADGRE1, AGAP10P, AL023875.1, AL365181.1, ANAPC7, ANKRD18CP, ANKRD54, ANKRD9, AP003419.11, APOBEC3H, AREG, ARHGAP19-SLIT1, ARHGDIG,
ASAP2, BSN, C11orf98, C1QTNF3-AMACR, C8orf44-SGK3, CA2, CATSPERQ, CBR3, CCDC13, CCDC162P, CCDC86, CENPW, CFAP107, CH17-264B6.3, CHST5, CLCF1, CLDN14, CLEC7A, CMC4, CNDP1, CNN2P9, CORO7-PAM16, CSF1, CSF2RA, CST3,
CTAGE4, CTD-2192J16.15, CTD-3138B18.4, CTRC, CTRL, CTSW, CYP4F62P, CZIB, DAPK2, DDT, DGAT2, DHRS4L2, DMD, DMGDH, DNLZ, DRAP1, DYNAP, DZIP1, EEF1A1P19, EID2B, EIF2S2P4, ENTHD1, EPHB4, F12, FABP5P7,
FAM124A, FRG1DP, FTH1P7, FZD4, GDF9, GDPD1, GGCT, GNG3, GNRH1, GPAT3, GPR55, GZMH, HCFC1R1, HES7, HHLA2, HNRNPA1L2, HSPA6, HTRA2, IFITM3, IFT22, IL4R, INMT, INO80B, ITGA3, ITGA8,
ITGB1P1, JAM3, JCAD, KCNA7, KCNG4, KCNQ4, KIF19, KLC3, KLK11, KMO, KRTCAP2, LSM2, MANF, MELTF, MGST2, MMAB, MOCS1, MPDU1, MRM2, MRPL17, MRPL23, MRPL48, MRPS17, MRPS18AP1, MTRNR2L10,
MTRNR2L4, MYDGF, NCF1C, NEXN, NPIPA8, NR2C2AP, NTN5, OPN1SW, OR7E128P, P4HA2, PARD6A, PCYOX1L, PDE8B, PDRG1, PFDN2, PFDN6, PILRA, PINX1, PLA1A, PLEKHG3, PLP2, PM20D1, PPIAP9, PRORSD1P, PRSS23,
PSMC3IP, PTGDR2, PTMS, R3HCC1L, RAD9B, RASSF1, RASSF8, RBFA, RP1-130H16.18, RP11-106M3.2, RP11-231P20.2, RP11-295P9.13, RP11-29H23.5, RP11-2C24.9, RP11-2I17.1, RP11-310N16.1, RP11-44D5.1, RP11-453N18.1, RP11-514O12.4, RP11-514P8.6, RP11-544M22.13, RP11-552F3.12, RP11-6L6.2, RP11-848G14.5, RP11-872D17.8,
RP11-949J7.8, RP11-974F13.1, RP4-539M6.19, RP4-583P15.14, RP4-669L17.8, RP9P, RPL23AP7, RPL24P4, RPL4P5, RPLP1P6, RPS6P25, RRP12, RSAD1, S100A5, SAXO4, SCN9A, SERF1B, SHLD2P1, SIGLEC10, SIGLEC12, SLC19A4P, SLC22A25, SMIM11B, SNAPC5, SNCAIP,
SPDYE18, SVOP, SYK, TACR2, TBC1D3I, TBCB, TCAM1P, TCF7L2, TCP10L, TICAM2, TIE1, TIMP1, TLCD4, TMEM179B, TMEM186, TMEM187, TMEM191C, TMEM45B, TMPRSS5, TNFRSF10C, TNK1, TRAJ4, TRBV6-2, TRIM71, UBE2SP2,
UNC13A, UQCC2, VKORC1, VPS33B, VWCE, WDR17, WDR88, WI2-1896O14.1, WIPF3, XKR8, ZACN, ZBTB49, ZFR2, ZHX1-C8orf76, ZKSCAN7, ZNF114, ZNF165, ZNF497, ZNF511, ZNF555, ZNF57, ZNF575, ZNF767P, ZNF853, ZSCAN32

Down-regulated or lower (250):
H2BC19P, ZNF695, CPS1, TBC1D3D, SMIM11, ETAA1, KPNA5, PDE6A, KRT8P33, SPDYE2B, AKR1D1, TMEM17, MPV17L, CH17-64J14.4, STX7, FCHSD2, TBL1XR1, ZFP37, GLUD1P3, NCOA1, FAM220CP, HLA-DQA2, TTN, DUSP1, BEST2,
RP11-98J23.1, RP4-682C21.2, ZNF890P, TRBJ2-6, AK7, BRWD3, C6orf141, RGPD5, FAM20A, AC008746.5, FAM117B, LRP1, PIGBOS1, APBA2, THAP9, ZNF277, BACE1, NAP1L3, MICU3, MALT1, OR2A1, VN1R83P, RP11-15K19.2, EIF5A2, FRG1BP,
FAM76B, FMO5, LA16C-306E5.2, CA5A, ABCB10, ABCD2, C3orf70, PDE5A, CCDC73, CYP46A1, ZNF680, AC013474.4, RP13-1032I1.10, YAF2, HSP90AB3P, RP11-526A4.1, HMGB1P3, SLC6A16, ALDH5A1, MCOLN3, CA13, RP11-529K1.3, COG6, TOX, ADH1B,
ARG2, PRR4, SDCBP, ZBTB38, PLEKHA3, CTC-429P9.4, IMPDH1P10, AC093724.2, PUS10, POU5F2, NFAT5, PLXND1, PLGLB2, FRG1JP, ACTG1P9, BCL10, KLRC1, ZFAND6, UGDH, KIAA0825, PAQR3, TSGA10, IGF2BP3, HCG4P7, ALDH6A1,
ZNF702P, CCDC158, DNAH3, H2AC6, CDC50B, BAZ2B, TRDV1, SPART, PTPN14, SGPP1, DNAJC27, TRAV12-1, NLRC4, RGPD3, MAS1, CD200R1, WASF1, UGT2A1, ARHGAP12, RP11-311P8.2, RP11-526D8.11, IKZF5, GOLIM4, CLIP4, PPFIBP1,
CLEC17A, KLHL5, ARL5B, MYLK4, PAX5, TMEM266, HLA-DRB6, FOXN3, CLMN, RBP1, RP11-45M22.4, GPRASP3, RP11-219A15.1, FAM241A, DFFBP1, USP6, MAP3K15, MBD5, RP11-359E7.3, EVI5, RP11-561B11.2, RP11-503N18.5, BP-2189O9.2, TTBK1, RP11-206L10.8,
SLC7A5P1, RP11-500M8.7, TNFSF12-TNFSF13, POTEC, LRBA, GPR160, KANSL1L, TSPYL5, YPEL2, TMEM40, MRO, PLG, HMGN2P46, RIC1, RPS6KA6, ANKRD33B, DNAAF2, TRIM44, SEPTIN4, RP11-835E18.4, ZDHHC21, PLEKHA1, RP11-474D14.2, ZNF70, NTAN1P2,
RNF222, ZSCAN25, ANKIB1, NAV2, VWA8, ZFYVE16, C7orf25, KLK2, RP11-927P21.7, NOVA2, PRSS16, ZSCAN31, POM121B, FAM227B, COL1A2, TMEM170B, EPPIN, RAB31, CTD-3006G17.2, SCML2P2, LRRC37A9P, PTGR1, BP-21264C1.1, PFN1P2, CTD-2228K2.1,
CREBRF, PIK3C2A, SNURF, AC068533.7, KAT6B, RNF11, FZD1, CTD-2132N18.3, NONOP2, NEBL, NBEA, AC009950.1, HERC2P3, ATP11A, LIMS1, VAMP7, ANKRD6, DIPK2B, SAMTOR, SLC6A17, GPR83, LRRC28, ZNF333, FOXO3B, DGKB,
GUSBP9, TBCK, TRIQK, PCDHA9, STXBP4, TLR3, MMP14, FAM90A1, DLEC1, JSRP1, KIF1A, EEIG2, GNG7, RP11-1277A3.2, NCR3LG1, IRAK1BP1, MED12L, PDCD6IPP1, SLIRP-OT1, TSHZ2, PHACTR3, NXNL2, LGSN, RP5-1022E24.6, PTH2R

Study: GSE140031
